foretinib 42642645 human GSE16179 sample 2582
Homo sapiens, Enrichr library Drug Perturbations from GEO

Study: GSE16179
Set type: genes differentially expressed after treatment with a drug or compound
Resource: http://www.ncbi.nlm.nih.gov/geo/

Up-regulated or higher (432):
AARS1, ACACA, ACLY, ACSL1, ACTB, ACTG1, ACTN4, ACTR10, ADAR, ADD3, ALDH2, ALDH3B2, ALDH9A1, AMZ2, ANXA2, ANXA3, ANXA5, AP2M1, AP5M1, APEX1, ARF1, ARF4, ARHGEF3, ARL6IP1, ARPC3,
ATF4, ATP1B1, ATP5F1A, ATP5F1B, ATP5F1C, ATP5MC2, ATP5MF, ATP5MG, ATP5PB, ATP5PD, ATP6V0D1, ATP6V1F, ATP6V1G1, ATP8B1, ATXN10, B2M, BABAM1, BAMBI, BANF1, BASP1, BLNK, BLOC1S2, BLVRA, BLVRB, BRK1,
BTF3, C14orf119, C1QBP, CALM2, CAPNS1, CAPZA1, CCNI, CCT2, CCT5, CCZ1, CD164, CDC123, CDH1, CDK2AP1, CHCHD1, CHCHD2, CIAO2A, CKMT1A, CKS2, CLTC, CNBP, COPB2, COPS5, COX6A1, COX7C,
CPNE3, CREB3L4, CREG1, CRYM, CSTB, CTBP2, CWC15, CYC1, CYFIP1, CYP2B7P, DAD1, DAP3, DBI, DCAF6, DCPH1, DCTN3, DDB1, DDX1, DDX17, DDX5, DHCR24, DHX15, DHX40, DKK1, DNAJA1,
DPM1, DSP, DSTN, DUSP14, DYNC1I2, DYNLL1, DYNLRB1, DYNLT1, EBPL, ECI2, EEF1B2, EEF1G, EEF2, EFHD1, EIF2A, EIF2AK1, EIF2B1, EIF3CL, EIF3E, EIF3H, EIF3I, EIF4A2, EIF4A3, EIF4G2, EIF4H,
EMP2, ENOPH1, ERBB2, ETFA, FAM177A1, FAM220A, FBP1, FDFT1, FRAT2, FTH1, FTL, FXYD3, GABARAP, GALNT3, GAPDH, GATA3, GDE1, GGCT, GHITM, GLO1, GNAS, GNB1, GNG5, GNL3, GOLPH3,
GOT2, GPD1L, GPI, GRB10, GTF3C6, GUCD1, H1-0, H2BC12, H2BC5, H3-3B, HACD3, HADHB, HDAC1, HEATR5A, HERC2P9, HERPUD1, HINT1, HMGCR, HMGN1, HMGN3, HNRNPA1P10, HNRNPA2B1, HNRNPC, HNRNPK, HSP90AB1,
HSPA5, HSPA8, HSPB1, HSPD1, HSPE1, IARS1, IARS2, ID1, IDH1, IDI1, IGFBP5, ILF2, ILK, ISOC1, IST1, JTB, KARS1, KAT7, KRT18, KRT19, KRT8, LAMTOR5, LAP3, LAPTM4B, LDHA,
LGALS1, LGALS3, LOC100505937, LTAP1, MAEA, MAGED1, MAPRE1, MARCKS, MARCKSL1, MDH1, MDK, MED1, MGST1, MGST3, MIEN1, MIMS2, MIR1244-3, MIR21, MMADHC, MOB4, MORF4L1, MRFAP1, MRFAP1L1, MRPL15, MRPL16,
MRPL3, MRPL32, MRPL36, MRPL45, MRPL49, MRPS30, MRPS35, MSMO1, MT-ATP6, MT-CO1, MT-CO2, MT-ND2, MT-ND4, MTCH1, MTCH2, MTPN, MUC1, MXRA5, MYL12A, MYL12B, NACA, NAE1, NARS1, NAT1, NBPF10,
NBPF11, NBPF15, NCOA4, NDUFA1, NDUFA8, NDUFB4, NDUFB5, NDUFS2, NDUFV2, NEDD8, NGRN, NHERF1, NINJ1, NIPSNAP2, NMRAL1, NOP10, NPTN, NSA2, ORMDL3, OSBPL9, OST4, P4HB, PAIP1, PAPSS1, PARK7,
PBX1, PCBP1, PCTP, PDCD10, PDCD4, PDHA1, PDHX, PDLIM1, PFN2, PGK1, PGRMC1, PHB1, PHB2, PIGP, PIGY, PKM, PLP2, POLR2B, POLR2G, PPA1, PPCS, PPP3CA, PPT1, PRDX1, PRDX6,
PREX1, PRXL2A, PSAP, PSMA4, PSMA6, PSMD14, PSMD3, PSMD8, PSME1, PSMG2, PTGES3, PUM1, QARS, RAB13, RAB1A, RAB6C, RAB9A, RACK1, RAD23B, RAN, RAP1B, RARS1, RBBP7, RCC2, RHOA,
RNASEK, RNPEP, RPL11, RPL26, RPL29, RPL3, RPL7A, RPLP0, RPLP0P6, RPP25L, RPS13, RPS4X, RPS5, RPS6KB1, RTRAF, SARAF, SBDS, SCGB1D2, SCRN1, SDC4, SDCBP, SDHA, SDHC, SEC11A, SEC16A,
SEC31B, SELENOF, SELENOP, SERBP1, SERINC1, SF3B1, SF3B6, SH3YL1, SHLD2, SIAH2, SLBP, SLC25A3, SLC25A5, SLC25A6, SLC2A10, SLC35A1, SLC38A1, SLC38A2, SLC39A6, SLC39A7, SLC6A14, SMG8, SNHG1, SNHG8, SNRPD2,
SNX3, SOD1, SPCS1, SPCS2P4, SPINT2, SRP14, SRP9, SRSF2, STARD7, STOML2, SYNRG, TCN1, TDP2, TFRC, TIMMDC1, TJP1, TM9SF2, TMBIM4, TMEM123, TMEM126A, TMSB4X, TOMM20, TOMM6, TOP2B, TP53INP2,
TRAK2, TST, TTC19, TUBA1C, TUBB, TXNDC5, TXNIP, UBA1, UCP2, UFC1, UNC13B, UQCR10, UQCRFS1, UQCRH, USO1, USP14, VAMP8, VAV3, VBP1, VCP, VDAC1, VDAC2, VPS26A, WDR82, XBP1,
XRCC6, YBX1, YWHAG, YWHAZ, ZKSCAN1, ZMPSTE24, ZNG1A

Down-regulated or lower (168):
ACSL3, AGR2, ALDOA, ANP32B, ATP5F1E, ATP5MC1, ATP5ME, ATP5MK, BIK, BOLA2, BRI3BP, C2CD4A, CALR, CANT1, CBX3, CCND1, CD63, CEBPB, COLCA1, COX7A2, COX8A, DCTPP1, DNAJC1, DUSP4, DUSP6,
DUT, DYNC2I2, EDF1, EEF1A1P9, EEF1D, ELOB, EPCAM, EPN3, EPOP, FAU, FTH1P5, G6PD, GALNT7, GOLGA2, GSS, GUCY1A2, H3P6, H4C3, HMGB1, HSP90AA1, IER2, IER3, IRX3, ITPA, LASP1,
LFNG, LOC728825, LPCAT1, LUC7L3, MALAT1, MCM7, MGP, MIF, MKNK2, MRPL27, MT-ND3, MT-ND6, MT1X, MT2A, MYL6, NAA10, NACA4P, NBL1, NDUFA3, NDUFS5, NDUFS6, NDUFS8, NICOL1, NOSIP, OPHN1,
ORC6, PABPC3, PCNA, PEBP1, PFDN4, PGF, PHLDA2, PLK2, PPP1R1B, PRR11, PRSS23, PSMG3, PTMA, PTMAP5, RAE1, RASEF, RPL10A, RPL13, RPL13A, RPL13AP6, RPL19, RPL21, RPL23, RPL23A, RPL24,
RPL27, RPL27A, RPL30, RPL32, RPL34, RPL35, RPL36, RPL37A, RPL38, RPL39, RPL41, RPL5, RPL6, RPL7, RPL9, RPLP1, RPN2, RPS14P3, RPS16, RPS17, RPS20, RPS21, RPS24, RPS25, RPS26,
RPS27A, RPS29, RPS3, RPS3A, RPS6, RPS8, RPSA, RRM1, RRM2, S100A16, S100P, SAC3D1, SAT1, SCGB2A2, SCML2, SEPHS2, SFN, SHISA5, SLC35D4, SLIRP, SNRPE, SPATA2L, STARD3, SUMO2, TAX1BP3,
TFF1, TFF3, TMA7, TMEM45B, TMSB10, TOMM7, TRIR, TSKU, TSPAN13, TUBA4A, UBA52, UBB, UGDH, UQCR11, UQCRQ, VGLL4, ZNF703, ZNF721
